Organism: Homo sapiens
Source: Enrichr library RNAseq Automatic GEO Signatures Human
Set type: genes differentially expressed between conditions of a GEO RNA-seq study

Up-regulated or higher (250):
LRRC17, PRKCI, SYDE1, FAT1, SSPN, EGFR, B4GALT4, DENND2B, RARG, FOXD1, TMEM8B, MAP4K3, COL6A3, ALDH1L2, P4HA1, VCAN, LGALS3BP, SLC2A13, MFAP5, ADCY7, PDXK, PDZRN3, PIANP, EMILIN1, CERCAM,
THBS2, SMIM3, PAPPA, C22orf46P, SLC35D1, CLDN12, MXI1, GFPT1, UST, BRSK1, BMPER, SOWAHC, ADGRE5, GLIS3, NFIX, SGPL1, CCDC89, LYSMD1, RTL9, PAK1, ITM2C, HDLBP, AEBP1, ATP8B2, PTPN13,
ARHGEF40, RASAL2, ANKRD13C-DT, RP11-763B22.3, COPB2, SLC2A10, MRGPRF, SERPINE2, COPS7A, B4GALT1, PRR16, PCOLCE, ABTB2, ARNT2, MAGED4, PMM1, ADGRB2, OSMR, FGF2, ASPH, ANXA8L1, B3GNT9, NR3C1, TNFAIP6, ZNF397,
TEAD1, S100A11, SNX24, MUC12, PDGFRA, IGFBP6, SNX33, AGPAT1, GPR176, RAB3A, SEC24D, SH3PXD2A, THAP6, FAM168A, AP4E1, PTGIS, SLC39A6, COL16A1, DPP4, LMO7, DLG5, RBPMS, CDH6, DACT3, RSPH3,
MAP9, ZCCHC24, TRPS1, C11orf24, FAP, TMEM198, P4HA2, COL3A1, CREB3L1, KDELR2, SMARCD3, AC241585.1, DLG3, ADAMTS2, CMTM4, COPZ2, ANGPTL1, CHPF, LNPK, SEC23A, LOX, RAB7B, LONP2, BBS4, ACBD3,
HIVEP2, SIPA1L1, ZNF275, PRICKLE2, PCDHGC3, VASN, LARP6, USP11, RP11-29H23.5, ZIK1, TBC1D32, HLCS, MAPDA, SLC2A1, ARHGAP1, MAP3K2, TMEM263, LOXL1, TEAD3, C5orf15, EHD3, CDR1, PARP8, BCAS4, TLN2,
PCDHGC5, ANXA11, YAP1, ECM1, ERGIC1, LPAR1, IRS1, MAP1A, PLEKHA2, SLC13A3, COPG1, ASIC1, ADD3, RABGEF1, ZNF655, GXYLT2, FBN1, PRRX1, TGFBI, DOCK7, PPP3CB, BACE1, TIMP3, FKBP10, TCP11L1,
COL1A2, LRP1, COL6A2, IGF2R, CH17-472G23.2, TIMP2, LOXL3, CA12, NDFIP2, BMPR1A, VEGFA, BICC1, MRAS, DHRS3, NHS, RP11-43F13.1, NCDN, TIMP1, GNG2, CALU, TBC1D8B, AKT2, CFAP300, GMPPA, MBOAT2,
KDELR3, MAGED4B, GOLT1B, MAPRE3, ZNF239, NTNG2, NAB2, DEPDC7, ANXA5, ACY1, PDE4C, SS18, COL6A1, FAM231D, GNE, KCNJ8, STC2, GGT7, DOCK11, SRPRA, SFT2D1, FAS, PDLIM2, KIRREL1, SGPP1,
MAGEF1, RP11-195F19.5, S1PR2, C3orf18, CEMIP, PGM3, NF1, LITAF, ADAMTSL5, CCDC80, LDHA, TRERF1, MAGED1, MAML2, PIK3R2, TTPAL, TPBG, HIF1AN, CLMP, FRS2, MXRA8, SERP2, NOTCH2, SPRED2, PRKG1

Down-regulated or lower (250):
ABI3, AC255361.1, ACVRL1, ADAM15, ADAMTS9, ADCY4, ADGRG1, AFAP1L1, ANO2, ANXA3, APLN, ARFGEF3, ARHGAP27, ARHGEF15, ASB9, ASGR1, ASRGL1, BAG1, BCL6B, BEND7, BMX, C19orf33, C1orf226, CALCRL, CAPN11,
CARD10, CARD8, CASP10, CASP12, CCDC88C, CCM2L, CCNJ, CCRL2, CD93, CD99P1, CDC14A, CDCA7L, CDK9, CEACAM21, CHKA, CLEC14A, CLMN, CPNE5, CRACDL, CRTAC1, CSNK2A2, CTC1, CYTH1, DCHS1, DENND11,
DENND3, DHH, DIPK1B, DLL4, DOCK4, DOCK6, DOCK9, DTNB, ECSCR, EFNA1, EGFL7, EHD4, ELK4, ELMO1, EPB41L4A, EPHB4, ERG, ESAM, EXOC6, FAM107A, FAM110D, FAM124B, FAM241A, FDPS, FERMT3,
FGD5, FGF12, FKBP5, FRMD4B, FUT1, GBX2, GFOD2, GIMAP1, GIMAP2, GIMAP4, GIMAP6, GIMAP7, GIMAP8, GLCE, GRAP, GRAPL, HCLS1, HIP1R, HPCAL1, HYAL2, ICA1, ICAM2, IL33R, INO80C, INPP1,
INPP5D, IPO11, IPO9, ITPR2, JAG2, KANK3, KIF13B, KIF26A, KIF9, KLHL6, KSR2, LA16C-13E4.3, LONRF3, LRRC70, LRRC8B, LY75, LY75-CD302, LYL1, MAML3, MANSC1, MAP4K2, MCAM, MERTK, MFNG, MGAT4A,
MGLL, MLIP, MMRN1, MMRN2, MPZL2, MRPL15, MRTFB, MTUS1, MYCN, MYO5C, NBEAL2, NHSL2, NLRC3, NOD1, NOL4L, NOS1AP, NOS3, NOTCH1, NOTCH4, NR3C2, NRARP, NSMCE4A, PARP12, PARVB, PCTP,
PDGFB, PECAM1, PGF, PHACTR4, PIK3C2B, PIK3CG, PIR, PKN3, PLCG2, PLEKHG1, PPM1F, PPP1R16B, PREX2, PRKAR2B, PRKCH, PROCR, PRR29, PRXL2A, PRXL2B, PTPRE, PZP, RAB11FIP3, RALGAPA2, RAPGEF1, RAPGEF3,
RAPGEF4, RASIP1, RELL1, REPS2, RGS12, RNASE1, RNF144B, ROBO4, RP11-322E11.6, RP11-386I14.2, RPGR, RPIA, RPS6KL1, RTL10, SAMD13, SAMSN1, SCARF1, SCN5A, SEC14L1, SEMA3F, SEMA4D, SEMA6B, SEMA6C, SH2B3, SH2D3C,
SH3BGRL2, SH3TC1, SHANK3, SHE, SHROOM4, SIRAL1, SIRPB2, SLC35F2, SLC47A1, SLC4A11, SNCA, SNRK, SOX18, SOX7, SPAAR, ST6GALNAC3, STAB1, STRBP, STYK1, TAL1, TAMALIN, TBC1D30, TBC1D4, TCN2, TDRD10,
TESMIN, TFEC, TGFBRAP1, TIPE1, TM4SF18, TMEM273, TMEM37, TSPAN12, TTLL5, USHBP1, USP31, UVRAG, VASH1, VWF, WDFY4, YBX3, ZBTB16, ZDHHC13, ZFYVE26, ZNF22, ZNF438, ZNF620, ZNF704, ZNF792, ZSCAN16

Gene list: Deep Vascular Common Diseases GSE111120 1
Study: GSE111120
